Set: etofenamate-4108
Species: Homo sapiens
Database: Harmonizome dataset CMAP Signatures of Differentially Expressed Genes for Small Molecules
Set type: small molecule perturbation
Association: gene-small molecule associations by differential expression of gene following small molecule perturbation
Measurement: gene expression by microarray

Increased expression (100):
ABCG1 ALK AMPD3 AREG ATF3 ATN1 ATXN3 BTBD8 BTN3A1 C3 CCNG2 CEMIP CEP112 CHAC1 CLEC4E CLTA COBLL1 COL5A2 CSGALNACT1 CYP4F12 DAB2 DDIT3 DOCK10 DUSP6 EGR1
EPHB1 EPHB3 FHIT FOS FRMD8 FZR1 GAB1 GAS7 GLDC GPR137 GPR143 GPRIN2 HNRNPM HPX ICA1 INHBE INTS7 JUN KCNK2 KCNN1 KREMEN2 LEF1 LMTK1 LRRC20 LSS
LY6G6C MAFF MAPK7 MDM2 MFAP5 MR1 MUC8 NAB1 NIBAN1 OMG PCSK6 PHLDA1 PRDM16 PTAFR PTP4A3 RALGPS2 RARRES2 RBFOX1 RGS10 RIN1 RNF39 SDHD SERHL2 SLC1A1 SLC30A3
SLC48A1 SLC49A3 SNCAIP SNED1 SPDEF SPINK1 ST3GAL4 TBC1D19 TEX15 TFAP2A TFAP4 TGFA TIMP3 TMEFF1 TNFAIP3 TNFRSF11B TRPV4 TTC39A UBOX5 UCP1 ULBP1 UNKL WHRN ZMIZ2 ZNF682

Decreased expression (98):
- A2M (alpha-2-macroglobulin)
- ABCC2 (ATP binding cassette subfamily C member 2)
- ALS2CL (ALS2 C-terminal like)
- AOC2 (amine oxidase copper containing 2)
- APOD (apolipoprotein D)
- C5AR1 (complement C5a receptor 1)
- CCNT1 (cyclin T1)
- CD82 (CD82 molecule)
- CDHR2 (cadherin related family member 2)
- CES3 (carboxylesterase 3)
- CHST10 (carbohydrate sulfotransferase 10)
- CIDEB (cell death inducing DFFA like effector b)
- CLSTN2 (calsyntenin 2)
- CPA4 (carboxypeptidase A4)
- CTNNBL1 (catenin beta like 1)
- CUZD1 (CUB and zona pellucida like domains 1)
- CYP17A1 (cytochrome P450 family 17 subfamily A member 1)
- CYP26A1 (cytochrome P450 family 26 subfamily A member 1)
- DCAF13 (DDB1 and CUL4 associated factor 13)
- DNAJC28 (DnaJ heat shock protein family (Hsp40) member C28)
- ELOA2 (elongin A2)
- ERN2 (endoplasmic reticulum to nucleus signaling 2)
- ETNK2 (ethanolamine kinase 2)
- FBXL6 (F-box and leucine rich repeat protein 6)
- FLJ21369
- FOXN2 (forkhead box N2)
- GNA14 (G protein subunit alpha 14)
- GPATCH2L (G-patch domain containing 2 like)
- GRB7 (growth factor receptor bound protein 7)
- GRPR (gastrin releasing peptide receptor)
- H1-3 (H1.3 linker histone, cluster member)
- H1-4 (H1.4 linker histone, cluster member)
- H4C1 (H4 clustered histone 1)
- H4C3 (H4 clustered histone 3)
- H4C6 (H4 clustered histone 6)
- HMGB3P1 (high mobility group box 3 pseudogene 1)
- HMOX1 (heme oxygenase 1)
- HP1BP3 (heterochromatin protein 1 binding protein 3)
- HTR1F (5-hydroxytryptamine receptor 1F)
- HYI (hydroxypyruvate isomerase (putative))
- IFI6 (interferon alpha inducible protein 6)
- INO80D (INO80 complex subunit D)
- ITGA3 (integrin subunit alpha 3)
- ITIH2 (inter-alpha-trypsin inhibitor heavy chain 2)
- KCNF1 (potassium voltage-gated channel modifier subfamily F member 1)
- KCNS1 (potassium voltage-gated channel modifier subfamily S member 1)
- LMNB1 (lamin B1)
- MAP3K1 (mitogen-activated protein kinase kinase kinase 1)
- METTL16 (methyltransferase 16, RNA N6-adenosine)
- MIS18BP1 (MIS18 binding protein 1)
- N4BP3 (NEDD4 binding protein 3)
- NCALD (neurocalcin delta)
- NPY4R (neuropeptide Y receptor Y4)
- NPY6RP (neuropeptide Y receptor Y6, pseudogene)
- OPRPN (opiorphin prepropeptide)
- OR1D2 (olfactory receptor family 1 subfamily D member 2)
- PAIP2B (poly(A) binding protein interacting protein 2B)
- PDPR (pyruvate dehydrogenase phosphatase regulatory subunit)
- PGPEP1 (pyroglutamyl-peptidase I)
- PHEX (phosphate regulating endopeptidase X-linked)
- PIP5K1A (phosphatidylinositol-4-phosphate 5-kinase type 1 alpha)
- PLEKHF1 (pleckstrin homology and FYVE domain containing 1)
- PLEKHM2 (pleckstrin homology and RUN domain containing M2)
- PLEKHO1 (pleckstrin homology domain containing O1)
- PLEKHO2 (pleckstrin homology domain containing O2)
- POLL (DNA polymerase lambda)
- PPP2R1A (protein phosphatase 2 scaffold subunit Aalpha)
- PRR14L (proline rich 14 like)
- PRSS53 (serine protease 53)
- RASSF2 (Ras association domain family member 2)
- RFX7 (regulatory factor X7)
- RNASEL (ribonuclease L)
- RNF122 (ring finger protein 122)
- RNF126P1 (ring finger protein 126 pseudogene 1)
- RPL10L (ribosomal protein L10 like)
- RUSC2 (RUN and SH3 domain containing 2)
- SAMD9 (sterile alpha motif domain containing 9)
- SEMA6D (semaphorin 6D)
- SETD1A (SET domain containing 1A, histone lysine methyltransferase)
- SIRAL2 (SIR2 antiphage like 2)
- SNAPC2 (small nuclear RNA activating complex polypeptide 2)
- SPRR1B (small proline rich protein 1B)
- STXBP2 (syntaxin binding protein 2)
- SUV39H2 (SUV39H2 histone lysine methyltransferase)
- TBX19 (T-box transcription factor 19)
- TCTN2 (tectonic family member 2)
- TEAD1 (TEA domain transcription factor 1)
- THBS3 (thrombospondin 3)
- TPCN1 (two pore segment channel 1)
- TTLL1 (TTL family tubulin polyglutamylase complex subunit L1)
- UCN (urocortin)
- UNC93B1 (unc-93B1 regulator of TLR signaling)
- USP36 (ubiquitin specific peptidase 36)
- VASH2 (vasohibin 2)
- WDR4 (WDR4 tRNA N7-guanosine methyltransferase non-catalytic subunit)
- XDH (xanthine dehydrogenase)
- ZDHHC14 (zDHHC palmitoyltransferase 14)
- ZNF747 (zinc finger protein 747)
